Organism: Homo sapiens
Source: Enrichr library LINCS L1000 Chem Pert Consensus Sigs
Set type: genes differentially expressed after treatment with a drug or compound
Resource: https://maayanlab.cloud/sigcom-lincs/#/Download

Up-regulated or higher (239):
ACKR3 ALKBH1 AMDHD2 AMOTL2 ANKRD12 ANKRD49 AOPEP APOLD1 ARID4B ARID5B ARL4A ASPM ASPN ATAD2B ATF3 ATF7IP BAZ1A BEX1 BEX3 BIRC2 BIRC3 BMP4 BNC2 BTBD3 CADM1
CAMSAP2 CCDC90B CCL2 CCL20 CCN2 CD83 CD8A CDC20 CDK17 CDKN2AIP CENPE CENPF CFLAR CHIC2 CKS2 CLDN1 CLEC2B CLK4 CNOT4 COL11A1 COL5A2 CPVL CRY1 CSTF3 CXCL2
CXCL3 CYP1A1 DAAM1 DAXX DDB2 DDX10 DEPP1 DERA DNM3 DSC2 DST DUSP14 DUSP6 EDN1 EFEMP1 EFNA1 EPB41L2 ERBB4 ERI2 ETNK1 ETS1 EVI2A F2RL1 FAM216A FEZ2
FHL2 FILIP1L GADD45A GADD45B GEM GNG11 GRIA2 GSPT2 GSTM3 HES1 HMGB2 HMMR HSPBAP1 ICOS ID2 ID3 IFIT1 IFT74 IGF1 IGF1R IKBKE INTS12 INTS6 IRS1 IRS2
JMJD1C JUN KIF18A KLF10 KLF6 KMO KMT5B KRCC1 KYNU LACTB2 LIMA1 LMO3 LRRC17 LTB LTF LYST MAF MAGEA1 MAPK1IP1L MCTP1 MED1 METTL18 MGP MID1 MLH1
MRFAP1L1 MYL6 MYL6B NAT1 NCAPD2 NEDD9 NFE2L2 NFKB1 NFKBIA NGDN NME7 NOVA1 NPAT NR1D2 NR3C1 NSL1 ODC1 OPN3 ORC5 OSR2 PAN2 PANK2 PCF11 PCLO PDHX
PEG10 PEG3 PLA2G4A PLA2G4C POLI POLR3C PPP2R3C PRCP PRKCH PSPC1 PSRC1 PTBP2 PTGER3 PTGER4 RAPGEF2 RASA1 RASGRP1 RBKS RCHY1 REEP1 RELB REV3L RGCC RHOB RIOK2
RNMT ROBO1 RPP38 RRAS2 RRS1 RSRC2 S100A8 SCAF8 SCYL3 SELE SELP SFRP4 SH3BP4 SIK3 SLC16A6 SLC25A13 SLC25A14 SMAD1 SMC3 SMC4 SNAPC1 SNW1 SOCS2 SOX4 SOX9
SPA17 SPAG1 SPEN STARD13 STK38L TBC1D31 TCF12 TCF4 TFPI TGFB2 TGFB3 THADA THUMPD2 TIMM8B TJP1 TKTL1 TNFAIP3 TNFRSF12A TOGARAM1 TP53I3 TPR TRMT1L TSPAN4 TUFT1 TXNDC9
USP15 UTP14A VCAM1 WASHC3 WASHC4 WEE1 XPA ZBED5 ZEB1 ZFP36L2 ZFPM2 ZNF140 ZNF451 ZW10

Down-regulated or lower (248):
MAGT1 MGLL FAM20B GPD1L TMBIM6 DVL3 ASNS ITGA5 CALR LPCAT4 PCK2 NQO2 NRIP3 PSAP PROM1 RAB40B GNA11 HSPA1A XPOT P4HB AKR1C1 SCARB1 ANPEP ASS1 CHAC1
PDGFA CTSB PPP1R3C ELAC2 DUSP4 CTDSPL RPS6KA2 CA12 BACE2 SCD FXYD5 TRAF5 CRTAP ZIC1 MLLT11 TGFB1I1 SERINC5 SST GSTT1 B4GALT5 FKBP9 TPBG LY75 ACLY BCR
COL6A1 PRDX4 SMARCD2 LMO4 SORBS3 MME CYB5R3 SRM PLCXD1 GLB1 TTC3 NUCB2 SPRY4 PDIA3 FKBP11 COMT TMEM109 RCN1 CHST15 MMP1 MAP4K4 RPA1 MBOAT7 SERPING1 LIPA
MPRIP RNASET2 CREB3L2 CBS GFPT1 FDFT1 SPINT1 NCK2 PDIA6 PLBD1 PDLIM1 ATP2A2 LOXL1 KDELR1 MSMO1 IMPA2 CCNI AKR1C2 KCNG1 LITAF ITPR3 GM2A COL6A2 PEBP1 CASP2
SELENOP SLC2A10 HSPA6 MCM3 SERPINB4 CTH MKNK2 HOXA10 PPARD SEMA3F PDZD8 ALAS1 SAR1A MLXIP MAP3K6 EIF5A SORD GLUL CRABP2 SLC25A6 CD99 FABP5 B4GAT1 CD81 CTSD
INSR PRSS3 SLC1A1 TRIOBP ALDH5A1 KCTD12 FASN AK4 TKT FGFR1 KRT6A PLOD1 MOCOS NR2F6 TXN SEC61A1 TMEM164 SLC39A6 TSPAN13 ATP2A3 DUSP7 MCUB NMU ICMT ABCA2
NUP43 STK24 APLP2 PDIA4 EIF2S3 EIF4EBP1 DEFB1 RPN1 SFN MAT2A MT1M CRYAB ALDH1A3 CSTA LY6E GRN ME1 PHGDH MID1IP1 CTSZ GALNT12 ALOX15B MPST OGFOD3 IDH1
CCNA1 TPM4 STS CSNK1E ZFP36L1 CARM1 ADIRF DPYSL2 RAB11A AKT1 HSPA5 DDIT4 ANXA11 RNF130 LTBP3 HMG20B XYLT1 ITGA6 SH3BGRL3 IL13RA1 KAZN NDRG1 MAZ PERP SLC1A5
UBE2L6 PSAT1 TRIB3 INSIG1 ATP9A MTHFD2 GNPTAB SERPINB3 HOMER2 LAMP1 HMOX1 SLC33A1 LCN2 FTO GNAI2 ECHDC2 NPTX2 MLPH SCPEP1 MLEC TES SDC2 HSPA8 CALU KDELR3
GSR C2CD2 HYOU1 MICALL1 LPCAT1 ACOT7 TAC1 RARRES1 BCAP31 CASP10 RASSF4 DHCR24 ABCC5 EMP2 SLC19A1 CDCP1 NUCB1 TECR FCHSD2 MCM5 SEL1L3 PYCR1 S100P

Set: Emetine-Hcl
